Set: Olanzapine-250 uM in DMSO-Rat-Primary rat hepatocytes-0.67d
Species: Rattus norvegicus
Database: Enrichr library DrugMatrix
Set type: genes differentially expressed in rat or human cells and tissues after a compound
Resource: https://ntp.niehs.nih.gov/drugmatrix/

Up-regulated or higher (414):
A2m, Abcc2, Abhd17c, Acadm, Acads, Acsl1, Acsl4, Acta1, Acta2, Actl6a, Acy1, Adora3, Adprs, Adtrp, Ahcy, Ak3, Akr1b15, Akt2, Alb, Ang, Anp32a, Anxa5, Apoa1, Apoa2, Apoc1,
Apoe, Appbp2, Arfgef1, Arih1, Arl8b, Arpin, Asns, Atp5mc3, Atp6v0b, Azgp1, Babam2, Bag3, Banf1, Baz1b, Bin1, Bms1, Bnip3l, Bri3, Bzw1, C13h1orf115, C1h11orf98, C1s, C9, Ca3, Camk2g,
Canx, Casp4, Cavin3, Ccdc43, Ccdc51, Ccl2, Ccn2, Ccng1, Cd276, Cdc50a, Cdh1, Cdh17, Cdk11bl1, Cdkn1a, Chac1, Chmp5, Clta, Clu, Cnn2, Cnot7, Cnppd1, Cnpy3, Cog2, Cog3, Comt,
Comtd1, Copa, Cops4, Cox6a2, Cox7a2l, Cp, Cr1l, Creg1, Creld2, Csgalnact2, Ctf1, Cth, Ctsf, Ctsl, Cul3, Cxcl1, Cyb5a, Cyp1a1, Cyp1a2, Cyp26b1, Cyp2c11, Cyp2c6, Cyp2e1, Cyp3a18, Cyp3a23-3a1,
Cyp51, Dclre1a, Ddx39a, Ddx50, Dennd5a, Dgat2, Dkc1, Dmac2, Dnaja2, Dnajb9, Dnajc15, Dnajc3, Dnase2b, Dpyd, Dusp2, Dusp22, Eef1b2, Eif3a, Eif4e2, Eif4ebp1, Eif5, Elovl1, Enpp3, Epcam, Erlin1,
Esam, Esd, Etf1, Fabp1, Fads1, Fads3, Fahd2a, Fam107b, Fam120a, Fam162a, Fam216a, Fat1, Fbxl5, Fbxw11, Fetub, Fez2, Fkbp11, Fkbp1a, Ftcd, Fth1, G0s2, Gadd45a, Gars1, Gbe1, Gc,
Gclm, Gdi2, Gem, Gfer, Glmp, Glod5, Gnptg, Gpat4, Gpx2, Gripap1, Grk2, Grn, Grpel1, Gspt1, Gsta2, Gstm1, Gsta3, Gstp1, Gtpbp2, Hao2, Hcfc1r1, Herc4, Herpud1, Hexa, Hhex, HIAT1,
Hikeshi, Hip1r, Hmga2, Hmgn1, Hmox1, Hsd17b6, Hspa5, Hspa8, Hspb8, Hspe1, Iars1, Ints14, Itgb1, Itih4, Itm2c, Itprid2, Kcna2, Pnp, Kmt5c, Kpna3, Lars1, Litaf, Lrrc42, Lurap1l, Lypla2,
Maml3, Manba, Map2k1, Mapk6, Mbl1, Med1, Mgat3, Mgat4b, Minpp1, Mmp2, Mogs, Mrpl28, Mrpl41, Mrps23, Msmo1, Mst1, Mthfd2, Mtmr11, Mtmr6, Mtus1, Myadm, Myh9, Naxd, Nek9, Ngdn,
Nlgn2, Nme1, Nploc4, Npm1, Nptn, Nqo1, Nr0b2, Nr1h3, Nubp1, Nupr1, Orm1, Osbp, Oser1, P4hb, Pacc1, Pcbp1, Pccb, Pdcd6, Pdia3, Pdia4, Pdk2, Pdlim5, Pdrg1, Pecr, Pelo,
Pgap6, Pgrmc1, Phb2, Pi4ka, Pigu, Pkp2, Plat, Plbd2, Plk2, Plpp5, Pmvk, Pnpla2, Pole4, Polr3a, Popdc2, Ppif, Ppp1cb, Ppp1r15a, Pqbp1, Prdx1, Prkci, Prkra, Prph, Psma1, Psmb4,
Psmb7, Psmc1, Psmd13, Psmd2, Psme3, Ptpn11, Ptprj, Pttg1ip, Purb, Rab5if, Ran, Rars2, Rbis, Rbm10, Reep6, Rfwd3, RGD1561117, RGD1561181, RGD1563521, RGD1565157, Rhoa, Rhog, Rmi1, Rnf10, Rnf130,
Rnh1, Rpl10a, Rpl12, Rpl23, Rpl39, Rps11, Rps15, Rps19, Rps6, Rrp7a, Rsad2, Rufy1, S100a10, Sars1, Scamp2, Scp2, Sdcbp, Sdf2l1, Sdhb, Sec22b, Selenof, Selenop, Serp1, Serpina10, Serpina3c,
Serpina3n, Sertad1, Sf3b2, Sft2d1, Shmt2, Skap2, Skic8, Slc25a10, Slc27a2, Slc2a1, Slc35f5, Slc3a2, Slc40a1, Slc48a1, Smad5, Smim14, Snx2, Snx3, Sod2, Sorbs2, Sox4, Spcs3, Spp2, Srsf5, Stap2,
Stbd1, Stip1, Stk10, Stk38, Sult1a1, Sult1e1, Sypl1, Tacr1, Tagln, Tardbp, Tbca, Timm13, Timm8a1, Tm4sf4, Tm9sf2, Tmed10, Tmed2, Tmem147, Tmem175, Tmem222, Tmem256, Tmem38b, Tor1b, Tpm4, Tpp1,
Tpt1, Trappc10, Trir, Trpc4ap, Trpm7, Ttn, Tuba1b, Tubb4b, Tubb5, Txnl4b, U2surp-ps1, Uap1l1, Uba2, Ube2j2, Ubl3, Ubqln1, Ubr7, Ugdh, Uqcrc2, Usp5, Vdac2, Vegfa, Vkorc1, Vps11, Vps51,
Vps72, Wdr12, Wdr83os, Xpo1, Xylb, Yars1, Ybx3, Ypel3, Ywhag, Ywhah, Zfand6, Zfp36l1, Zfp688

Down-regulated or lower (186):
Trap1, Ccz1, Rpl6, Stx4, Tagln2, C2, Psmd4, Rps3a, Tcp1, Tulp3, Prdx2, Babam1, Ttc19, Jtb, Parp2, Txn1, Srd5a1, S100a16, Copz1, Selenow, Mrpl17, Ilk, Mrps5, Tmem50a, Rpl21,
Puf60, Ehd1, Ndufb7, Psma6, Sec11a, Lcn2, Nme2, Ddi2, Acaa2, Cdv3l1, Tmod3, Irf7, Aplf, Slc22a1, Urod, Atp6ap2, Ash2l, LOC684894, Cfl1, Swi5, Rack1, Snrpel1, Rpsa, Dst, Cdc42,
Tmem43, Golt1b, Rnps1, Mrps16, Psmb3, Srsf11, Psma5, Polr2f, LOC120101643, Thoc5, Vtn, Dalrd3, Retsat, Snx5, Yrdc, Tmem128, Immt, Agrn, Pgk1, Fnbp4, Nap1l4, Wdr1, Ndufb11, Cxcl9, Dhrs1,
Pdcd6ip, Mdh2, Mgst1, Psme1, Pgm2l1, Adss2, Bsg, Pts, Dus1l, Usp18, RGD1564906, Nit1, Cope, Ninj1, Atp5mc2, Sub1, Nup37, Cnp, Ip6k1, Hrg, Acadl, Cmc1, Arl6ip5, Psme2, Sft2d2,
Wsb2, Cpb2, Cisd3, Guk1, Ephx1, Larp7, Ddx6, Anapc5, Sdhd, Tmed9, Ncln, Tpd52l2, Lgals3bp, Rpl32, Polr2g, Flna, Calm2, Snw1, Mrpl45, Mtarc2, Hp, Vps9d1, Zwint, Apcs, Clcc1,
Sptbn1, Kdelr2, Wdr13, Stmp1, Adh1c, Pdlim1, Hprt1, Cideb, Tceal9, Nedd8, Gadd45gip1, Ldhal1, Cops9, Cfap126, Churc1, Ndufa5, Vdac3, Cd63, Polr1h, Rnf19a, Slc22a18, Atp5po, Ssr2, Akr7a3, Havcr1,
Lgals3, Grhpr, Fam111a, Ndufb8, Nsdhl, Itih3, Slc25a3, Il15, Zfx, Tars1, Oas1k, Eif2s2, Ldha, Pgam1, Mterf4, Rps17, Armc10, Macroh2a1, Cyp2c22, Pfdn5, Prelid1, Aldh3a2, Urah, Mat2b, Gnb1,
Slc31a2, Gusb, Arhgef7, Lgals8, Ube2g2, Tprg1l, Acadvl, Rps10, Ppa1, Mrfap1, Tgm2
